Organism: Homo sapiens
Source: Harmonizome dataset LINCS L1000 CMAP Chemical Perturbation Consensus Signatures
Set type: small molecule perturbation
Association: gene-small molecule associations by differential expression of gene following small molecule perturbation
Measurement: gene expression by L1000 assay

Increased expression (173):
LY6H, LSG1, HAS1, ACTL6A, INSM1, ACAP2, ADGRB3, HAPLN1, INHBE, LAPTM4A, KCTD12, FABP1, CHGA, GDI1, NEUROD1, SHISAL1, BUB3, LIN7C, PPP1R2, KRT12, ASB1, SGCG, MCFD2, MAPK8IP3, TFRC,
MAFK, SS18L1, NDFIP1, DUSP6, RAB7A, MAPK8IP2, NR0B2, SCG5, ARMCX3, HSD11B2, NOL3, MINK1, VPS8, ITGAV, SERP1, KRTAP1-1, ISCU, CLDN5, COLEC11, HMGCR, SLC33A1, FKBP1A, SUN1, FERMT2, TSPAN2,
MDH1, PPFIA1, TUBA4A, RNF11, GAP43, DPYSL2, MAP1B, SLC17A7, NPPB, FUS, ATP6AP2, ASPHD1, ATP13A3, SSBP2, GFPT2, GPC3, PDE2A, MLF1, LILRB5, SCPEP1, OPN1SW, DMPK, ST18, SGSM3, APLP1,
PLA2G1B, GATA6, B3GALT2, DNTT, SERINC1, TRA2B, IFRD1, OAZ1, SH3BP5, AMMECR1, UBE2D3, PITX2, PPP2R5B, SLC8B1, UBA2, ADAM15, WLS, MRPS10, SLC12A2, PLAAT1, VASH2, VIL1, ATG101, VAMP7, KCTD13,
ABCG5, BNIP3L, ZNF440, RGS4, HOXD3, ERP29, CBX4, PAK6, TSPAN7, DOC2A, IL11, CMKLR2, KCNK2, VCPKMT, GREM2, NDUFA5, DNAJB6, WDCP, RAP1GAP2, APP, DGKZ, CHRNB4, YIPF4, GPN3, TDG,
SLC10A3, FAM131A, AGFG2, NEK7, BRSK2, YKT6, AHI1, DLGAP4, RALA, KCNK10, MAPK8IP1, NOVA2, TUBA1A, ELAVL4, LRRC2, BLZF1, FOLR3, TAF7L, ABAT, CEACAM21, YPEL5, ATP6V0C, ATG4B, TAF11, NDST3,
ABCA7, TRIM15, IFT20, PSMG1, CRYBA4, IL1A, CYP51A1, HPCAL4, ZDHHC17, FAM3A, TNFRSF4, CRABP1, SPTLC1, BST1, ASS1, RAB33B, SMC5, NCALD, TRPC4, KRT34, AMELX, ABI1, SRGN

Decreased expression (205):
ZC3H4, PRSS23, GATA2, GPER1, PPP1R26, CDC14B, BECN1, ACVR2B, APOL6, SCAF8, PGM1, TSGA10, LINC00472, SCEL, GATA3, HTR2B, CHD1L, SPDEF, ZBED1, NIPSNAP1, RARB, SERPINB3, PBRM1, HERC6, TBL1X,
CDH3, LYN, CCN3, PLN, IFIT3, PARP2, PDE4D, PI15, TDRD3, LARS2, BRD3, ALOX15B, C3, MDC1, C2CD2, MCM7, RNPEP, FCER1A, ST6GALNAC2, PUDP, TSPAN1, ASMTL, XYLT2, PARP4, HEY1,
NSMAF, EPN3, HDAC6, PITPNC1, CDH6, ZFP64, POMZP3, OR12D2, JADE2, RPL29, DNAAF1, AKR1B1, TRIM13, GM2A, ZNF7, ACACA, GALE, LSM2, CHD7, NFX1, TCTN3, ADAM28, KAT7, TRIM66, CYP7B1,
TBC1D9B, CTSH, PEX7, RBMX, SMARCA4, RAB38, PLXDC1, TNF, PIGP, JAK2, TMED1, LDHB, SULT2B1, INPP4B, MYL5, NUDT13, ZHX2, SPIN2A, RASL12, NSD1, TYR, ZNF629, CUTC, CYBA, CSF2RB,
LY6G5C, ZNHIT6, CCDC102B, ADNP, GMEB1, IFIT2, ZNF592, NUP155, IFNB1, GNAL, SFXN1, CPA3, STOML2, DHRS12, HOXA11, EIF4ENIF1, DUSP4, KHNYN, BPIFA1, CASP1, THBS4, KRT6A, SLC19A1, FUZ, RPL38,
NUP98, RTP4, FMO3, MALT1, BUB1, GSTT2, TRRAP, UBOX5, XPO7, MUC4, HMBS, MSMB, B9D1, SEMA3F, SETDB1, CTPS2, CARD8, DNAJC16, TFCP2, TRAK2, ARHGEF17, BTG3, GPR143, IFT88, EIF3G,
CD84, COA3, IFIT5, PIERCE1, ANAPC1, KCTD14, SERPINB4, NPEPPS, NEK4, YAP1, SCRN1, PGAP2, KCNJ15, RPL10A, EOGT, QRICH1, TFDP1, CEP57, RBKS, MITF, ZNF532, EVC, CX3CR1, TYRP1, HLA-DRB1,
NFRKB, PAXIP1, SRI, ENTPD1, PAAF1, MET, FYCO1, INPP5D, MRPS2, ZNF35, HLA-DRA, RAB27A, FASLG, ZNF33B, RPL13, CCDC86, REC8, MYO10, CYP24A1, TTC12, KIF13A, HDC, OGFRL1, SAMHD1, ZNHIT2,
FBL, PSPC1, NME5, FOXC1, ALPK3

Gene set: BRD-K16526787
